Gene set: CPC006 RKO 6H-prostaglandin a1-1.0
Species: Homo sapiens
Database: Enrichr library LINCS L1000 Chem Pert
Set type: genes differentially expressed after treatment with a drug or compound
Resource: https://clue.io/

Up-regulated or higher (119):
ADCY9 AKAP13 ALDH1L1 ALOX5AP APOOL ARHGAP33 ATP2A3 ATP2B1 BAD BCAR3 BMP3 CALHM2 CAPRIN1 CDC42EP4 CLCNKB CNPY2 COL4A3 COX7A2 COX7B CPD CRCT1 CXCR4 CYP2R1 DLD DTNA
DYNC1LI2 EDA2R EDEM1 EI24 EN1 EPS15 FASTKD5 FKBP14 GRM4 GUSB HAVCR1 HNRNPA3 HUS1 ICAM2 IDH3A IGHM IGHMBP2 IL17RC INF2 INPP4A INPP5D ITCH ITPR1 KAT7 KDM3A
KHDRBS3 KLK13 KRT31 L1CAM LAMP2 LMF2 LPCAT4 LRP3 LRPAP1 MOG NOX4 NPEPL1 NPR2 NPY NQO2 NR3C1 NR4A3 NRF1 NRXN2 NSUN6 NUP210 OGFRL1 P2RY14 P2RY2 PARD6B
PATJ PDE6G PEBP1 PGAP3 PKLR PLCE1 POU3F2 POU4F2 PPFIBP2 PPIA PPIE PPP1R14B PRNP PRR14 PSMD10 PUS7L PYGL QKI RAB11FIP2 RBCK1 REEP4 RELB RPA1 RPL18 RREB1
RTN3 SLCO5A1 SOX11 SPICE1 STK38 SULT1E1 TBC1D1 TBX10 TCF20 TCP10L3 TJAP1 TM4SF1 TMEM109 TRAPPC6A WNT7A WSB1 WSB2 XK ZNF148

Down-regulated or lower (67):
ADM, ADRB2, AHNAK, AKT3, AMZ2, APOBR, APOC4, APOE, ARF5, ARHGAP25, ARPC2, ASGR2, ATP2B2, ATXN7L1, BIN1, BRCA2, CAPRIN2, CCHCR1, CD40, CDC45, CDK6, CEP83, CHRNG, CIB2, CLEC4M,
CNNM1, COL8A1, CORIN, CORO1A, CRISP1, CRLF2, CROCC, CRYAB, DCTN1, DDR2, DENR, DHRS2, DIAPH1, DNPH1, DOT1L, DPY19L2P2, DSG2, EIF4E2, ELK1, ERMP1, FEZ2, FGFR2, FKBP1A, GNAS, GOLGB1,
GOLPH3L, GTSE1, GYPA, H2AC11, H3C11, HADHB, HCG4, HDLBP, MMP1, MTHFD2, NOP14-AS1, PPIG, PVRIG, ZNF586, ZNF79, ZNF821, ZNF862
